Organism: Homo sapiens
Source: Enrichr library Drug Perturbations from GEO
Set type: genes differentially expressed after treatment with a drug or compound
Resource: http://www.ncbi.nlm.nih.gov/geo/

Up-regulated or higher (107):
TMSB10, RPL7, CES1, TPM1, HSP90AA1, RPS13, PHLDA2, RPL21, MMP3, TMSB4X, RPS17, MTCH1, FTL, NOSIP, TPT1, RPL5, CRA, KARS1, RPS27A, H2BC12, RPS3A, RAB13, RPL9, RPL39, FUCA1,
RPS21, CFL1, RPL27, ACTG1, RPSA, H2BC5, TUBA1C, KRT18, RPL37, RPLP0, RPL38, TAX1BP3, RPL37A, LAMP1, RPL13A, PABPC3, RPS29, RPS6, MYL6, RPL6, RPLP1, ARPC5L, EEF1A1, ANXA2, UBA52,
TUBA1B, MMP1, RPL24, PPIA, RPL34, SNRPG, TMA7, RPL14, MKNK2, RPL41, IER3, EIF3L, HDLBP, ANXA1, RPL32, RPS12, ATP5F1E, MAFF, CDIPT, ARMCX6, FAU, RPS15, RAB5IF, RPS23, BRD2,
RPL31, RBM15, S100A10, RPL17, RPS18, RPS24, RPL12, MIB1, AKAP12, RPL22, PEA15, RPS28, SMG1P2, RPS4X, RPS2, RPS27, ATP5ME, EBNA1BP2, YPEL5, NOP53, PTPRO, RPS10, NPM1, MT2A, RAE1,
H2AC6, HUWE1, RPL23A, RPS20, UBB, RPS26, PTMA

Down-regulated or lower (493):
AARS1 ACAT2 ACTR10 ADAR ADH5 AHCY AHSA1 AKR1A1 AKR1B1 ALDH2 ALDH9A1 ANKMY2 ANP32E AP2S1 APEX1 APIP ARCN1 ARF1 ARHGEF6 ARPC3 ARPC5 ASNS ASPM ATF4 ATP5F1A
ATP5F1B ATP5F1C ATP5MC3 ATP5PB ATP5PD ATP5PO ATXN10 B2M BAG6 BANF1 BASP1 BEX3 BNIP3 BNIP3L BTBD1 BUB1B C1QBP CACYBP CALM2 CAPRIN1 CARHSP1 CAV1 CBS CBX1 CCNB1
CCNG1 CCNI CCT2 CCT3 CCT4 CCT5 CCT7 CD99 CDK1 CDK2AP1 CDK4 CENPU CEP55 CERS2 CHCHD2 CITED2 CKAP5 CLIC1 CLTC CNIH1 CNN3 CNOT7 COL1A2 COX6B1 COX6C
COX7C COX8A CRYZ CS CSDE1 CSE1L CSNK2B CSRP1 CTPS1 CYC1 DAD1 DAPK1 DARS1 DBI DCTN2 DDB1 DDX1 DDX21 DDX39B DDX5 DEK DHCR24 DHX15 DLD DLGAP5
DNAJA1 DNM1L DPYSL2 DUT DYNC1H1 DYNC1I2 DYNLT1 DYNLT3 EDF1 EEF1B2 EIF2S2 EIF3C EIF3D EIF3E EIF3H EIF4A1 EIF4A2 EIF4B EIF4EBP1 EIF4G2 EIF4H ELAVL1 EMG1 ENAH ENO1
EPB41L2 EPRS1 ERH ERP29 ESD ETFA FADS1 FADS2 FAM162A FAM168B FBN2 FDFT1 FDX1 FN1 FNBP1 GABARAP GABARAPL2 GARS1 GCSH GDI2 GGCT GINS1 GINS2 GJA1 GLG1
GLO1 GMNN GMPS GNB1 GNG12 GNPAT GPI GPN1 GPX4 GRP GSTA4 GSTO1 GSTP1 GTF2A2 H2AZ1 H3-3A H3P6 H4C3 HAT1 HAX1 HDHD5 HIGD1A HINT1 HMGA2 HMGB2
HMGN1 HMGN2 HMGN3 HNRNPA0 HNRNPA2B1 HNRNPA3 HNRNPAB HNRNPC HNRNPK HNRNPR HPRT1 HSD17B12 HSD17B4 HSP90AB1 HSPA1A HSPA4 HSPA5 HSPA9 HSPD1 HSPE1 HYOU1 IARS1 IARS2 IDH1 IDI1
IER2 IGFBP2 ILF2 IMMT IPO5 IRAK1BP1 IRS2 ITGAE ITGB2 ITGB3BP ITM2A JAK1 JAM3 JTB KDM1A KTN1 LAMTOR5 LBR LDHA LRPPRC LSM3 LTA4H MACROH2A2 MAGED1 MAP1B
MAPK6 MARS1 MATR3 MCM3 MCM6 MCTS1 MDH1 MELK MEST MGST3 MIF MLH1 MLLT11 MMADHC MMD MORF4L1 MPHOSPH6 MRPL15 MRPL17 MRPL3 MRPL42 MSMO1 MSN MTCH2 MTHFD1
MXRA7 MYC MYH10 MYO10 NAE1 NARS1 NASP NCKAP1 NCOA6 NDUFA13 NDUFA9 NDUFAB1 NDUFB11 NDUFB4 NDUFB5 NDUFB6 NDUFC1 NDUFS3 NDUFV2 NELL2 NETO2 NHP2 NIPSNAP2 NKX2-2 NME1
NME4 NOP10 NPTN NPY1R NRDC NSA2 NUP93 NUTF2 OAZ1 ODC1 OLFML3 P4HB PAPOLA PAPSS1 PARK7 PBK PCBP1 PCLAF PCNA PCNP PDCD10 PDCD6IP PDE1A PDGFC PDHA1
PDHB PDIA3 PDIA6 PEBP1 PEDS1-UBE2V1 PFN1 PFN2 PGAM1 PGD PHB2 PHGDH PHIP PIR PNN PNRC2 POLR2G POLR2I POLR3K PPA1 PPA2 PPIB PPP1CC PPP3CA PRC1 PRDX1
PRDX3 PRDX4 PRKCB PRMT1 PRPF8 PSMA1 PSMA3 PSMA4 PSMA5 PSMA6 PSMB2 PSMB3 PSMB4 PSMB7 PSMC1 PSMC2 PSMC3 PSMC4 PSMC6 PSMD1 PSMD10 PSMD12 PSMD14 PSMD6 PSMD7
PSMD8 PSMG2 PTGES3 PTPRK PTTG1 RACK1 RAN RAP1A RAP1B RARS1 RBBP7 RBM39 RBMX RBX1 RCN2 RDX RFC4 RHBDL2 RHOA RNF138 ROBO1 RPA1 RPA3 RPF1 RPL10A
RPL11 RPL15 RPL18A RPL29 RPL3 RPL35 RPL36AL RPL4 RPL8 RPS16 RPS5 RRM1 RRM2 RSL24D1 RTN3 RTN4 RTRAF RUBCNL S100A11 SAE1 SARAF SARS1 SCD SEC61B SEC61G
SELENOF SERPINH1 SET SF3A3 SF3B2 SGK1 SH2B3 SHMT2 SINHCAF SLC25A3 SLC25A5 SLC25A6 SLC26A2 SLC38A2 SNRPA SNRPB SNRPD2 SNRPF SNX3 SOD1 SPCS1 SPCS2 SRI SRP9 SRSF2
SRSF3 SRSF4 SRSF9 SSB SSR2 SSRP1 ST13 STRAP SUPT16H TAF10 TALDO1 TARS1 TBCB TCEA1 TCERG1 TIMP1 TM9SF2 TMED10 TMEM123 TMEM126B TMEM97 TMSB15A TOMM20 TOP2B TPX2
TRIP12 TRMT112 TRMT5 TSPAN13 TUBB TUBB3 TUBB4B TUFM TXNDC5 TXNRD1 TYMS U2AF1 UAP1 UBA1 UBA2 UBE2D3 UBE2E1 UBE2E3 UBE2N UBE2S UCHL1 UCP2 UFC1 UFD1 UQCRC1
UQCRC2 UQCRFS1 UQCRQ USP1 USP14 VBP1 VCP VDAC2 VPS26A VPS35 VRK1 WDR12 XPOT XRCC5 XRCC6 YARS1 YWHAE YWHAQ

Gene list: doxorubicin, 2xEC50, 5 d 31703 human GSE6930 sample 3265
Study: GSE6930
